Immunosurveillance Atypical Iecs Apkc GSE109286 1
Mus musculus, Enrichr library RNAseq Automatic GEO Signatures Mouse

Study: GSE109286
Set type: genes differentially expressed between conditions of a GEO RNA-seq study

Up-regulated or higher (250):
2410002F23Rik, 2810408A11Rik, Abcb1a, Abcc2, Abhd3, Acaca, Acacb, Acox2, Acsf2, Acsm3, Acsm5, Adcy5, Adgrd1, Ahnak2, Akr1c19, Alox5, Ank3, Ankrd10, Aqp4, Aqp7, Por, Arhgef28, Armh4, Ascl2, Atp2a3,
Atp7b, Atp8b5, Avil, BC064078, Bcl11b, Bco1, Bhlhe40, Bin1, Bsn, C87414, C87977, Ca4, Cacna1h, Camk1d, Capn13, Cc2d2a, Ccdc88c, Ccdc9b, Ccnj, Cd44, Cd55, Cd6, Ceacam10, Ces1b, Ces1e,
Ces1f, Ces1g, Ciart, Cipc, Cnot12, Coxfa4l3, Cyp1a1, Cyp2c29, Cyp2u1, Cyp4a10, D930048N14Rik, Dbp, Dclk1, Deptor, Dgki, Dipk2a, Dock9, Dph7, Duoxa1, Duoxa2, Dync2i1, Egln3, Ehf, Hlf, Ephb3,
Evpl, Fam221a, Fbl-ps2, Fbxo21, Fbxw9, Fstl1, Fyb1, Gclc, Gjb3, Glce, Glt1d1, Gm10662, Gm12424, Gm13130, Gm14749, GM43738, Gm5891, Golga7b, Greb1l, Grk5, Gsdmc2, Gsdmc3, Gsdmc4, Gsdmcl2, Gsta1,
Gsta2, Gsta3, Gsta5, Gvin5, H1f2, H2ac25, Habp2, Hif1a, Hjurp, Hook1, Hpgds, Hrh1, Hunk, Hycc1, Iffo2, Insig1, Itih5, Kcne3, Kcnn4, Khdrbs3, Kit, Klhdc7a, L1cam, Lama5, Large1,
Lbh, Ldlr, Lig1, Lss, Maml3, Map1a, Mapre2, Marcksl1-ps4, Mecom, Mical2, Mt1, Naaa, Nat8f5, Nat8f6, Nav2, Nectin4, Niban2, Nlrc4, Nop56, Nqo1, Nr1i3, Nrg4, Nt5c2, Nt5e, Ogdhl,
Pacsin3, Pak6, Pard3b, Pbx1, Pde10a, Pde2a, Per3, Pgam1-ps2, Phospho1, Pik3r5, Pkp1, Pla2g4c, Plcb2, Plekhg3, Plxnb1, Pmm1, Pnma8b, Pnpla3, Pou2af2, Pou2af3, Pou2f3, Pparg, Ppl, Prkaa2, Pxdn,
Pyroxd2, Rab37, Rad9b, Rasgrf2, Repin1, Rev1, Rgs12, Rgs22, RP23-281F13.1, Rps27rt, Rps7, Rsad1, Rusc2, Cabp1, Sardh, Scd2, Scgb2b15, Scgb2b17, Scn2b, Sdad1, Sema5a, Sema7a, Sh2d6, Sh2d7, Sik1,
Slc14a1, Slc1a1, Slc20a1, Slc25a42, Slc28a1, Slc29a1, Slc2a5, Slc4a7, Slc6a20b, Slc6a3, Slc7a2, Slco4a1, Sntb1, Sox9, Spata13, Sprr2a1, Sprr2a2, Sprr2a3, Sptb, Sult6b2, Syna, Syngr1, Tafa3, Tbc1d5, Me1,
Tef, Thbs1, Timeless, Timp3, Tmem254, Tns4, Tspan18, Tstd1, U90926, Ugt1a10, Ugt1a2, Ugt1a6a, Ugt1a7c, Ugt1a9, Usp2, Usp40, Utp14b, Vwce, Wee1, Wnk4, Xylb, Ybx2, Zfp462, Zfp608, Zranb3

Down-regulated or lower (250):
Cst6, Cnksr3, Ifi35, Tc2n, Ang, Irf7, CH25-588N10.2, Tmed4, Oas1a, H2-T5, Fcgrt, Gsdmd, Gm6034, Ctsc, Slc35f5, D830030K20Rik, Ttc22, Slc22a5, Tprn, Rnf114, Slc30a1, Vwa5a, Pde6a, Slc40a1, Cmpk2,
Tmprss4, Ier5, Nmi, Pdia2, Man1a, Apoa1, Dusp6, H6pd, Gm6166, Arsg, Vmn1r212, Casp8, BC025446, Prkch, AI467606, Sptlc2, Angptl4, Spry3, Cd200r4, Trdc, Gm12250, Apoc2, Apol9a, Bst2, Parp12,
Ifit1bl1, Mtm1, Dennd2b, Ifit3, Dynlt1b, Ypel2, Kdelr3, Inpp1, Gm4989, Trim12a, Plin3, Spsb1, Tlcd2, Fzd7, Eif1a, Sh3bgrl3, Enpp1, Adi1, Ddx60, GM28048, Tspan13, Prkcz, Dnase1, C3, Tat,
Il13ra1, Tmem140, Sccpdh, C2, Slfn2, Tfcp2l1, Spink1, Pnp, Ext1, Lamp2, Lap3, Vmp1, Themis3, Herc6, Slc35f2, Arid3a, Amph, Vamp5, Trex1, Lgmn, Gm11437, Tmem151a, Gpr160, Ifi47, Trgc1,
Tmem252, Plpp5, Rasd1, Dio1, Gskip, Tmc5, 3110001I22RIK, Tnfsf10, Clec2h, H2-T22, Slc46a3, Eci3, Ppp1r14d, Ehd4, Smad1, Mep1b, Oas1g, Bmal1, Niban1, Akr1b7, Ifnar2, Nr1h4, Gm8797, Lypd8l, Trgc4,
Uap1l1, Xaf1, Ctss, Eif4ebp3, B4galt4, Gm5431, H2-T27, Ltb4r2, Rps4l, Ca2, Slc51b, Pdk4, Myl12a, Rnpep, Pfkfb4, Cd7, Apoc2l, Sat2, Cystm1, B2m, Reg3b, Reg3g, Sco2, Man2b2, Tent5a,
Fuca1, Orai1, Lgals3bp, Ube2l6, Rnf19b, Rnaset2a, Tmsb10, Entpd2, Rnf208, Il18, Aldh3b1, Zfp429, Prr13, Shisa5, B3gnt7, Adad2, Trgc2, Epsti1, Lrrc1, Camk2n1, H2-K1, Npas2, Fas, Slc34a2, Slc16a10,
Pid1, Ncald, Prss30, Smpd2, Tifa, Sema6b, Ctsl, Tax1bp1, H2-T23, H2-Q1, Aldh1l1, H2-D1, Slc60a2-ps2, Rbms1, Marchf3, Stk24, Cebpd, Apol7a, Pnp2, H2ac12, Ptk6, Isg15, Tm4sf20, Sectm1b, Vnn1,
Dynlt2b, Rsad2, Ogfr, Entpd4, Sptssb, Casp4, Saraf, Ret, Cyp3a44, Upp1, Tnfaip8, B3galt5, Nxf7, Mical1, Gpc3, Aplp1, Slc52a3, Cd164, Tymp, Qng1, Dab1, Rtp4, Gm16867, Tmem64, Ifit1,
Stom, Nfil3, Ccl5, Cxcl16, Cyba, Tbc1d14, Gpx3, Ms4a12, Usp18, Parp9, Slc25a36, Ifit1bl2, Ltb4r1, Impdh2-ps, Sir2l1, Pdgfc, Lrg1, Scamp5, Il4ra, Dll4, Slc26a8, Aagab, Ocm, Rmdn2, Rwdd2b
